Silenced gene: STK24
Species: Homo sapiens
Database: CM4AI KOLF21J CRISPRi Gene Perturbation Atlas, Harmonizome

Up-regulated genes (229):
SSTR3, GPR149, TOMM7, CSF1R, MORC1, LY6G6D, BTNL2, MYMK, MUSK, ZNF529, LIPC, CA8, TUG1, PDCD1, CLEC5A, GRAP2, EPOP, CHRNA6, FAM240A, H6PD, GLYATL3, POFUT2, FGFBP2, FAM135B, TNFSF15,
OR6B1, AGR2, ABCC11, TACSTD2, LILRB4, GAB3, RAB3GAP2, ZNF638, RAD54L2, ADTRP, CDR2, TUBB2A, MTMR10, SLC22A4, NPAP1, RRAS2, BARD1, SMIM43, C10orf88, CCNO, KREMEN1, CPLX4, RHOJ, GJA10, CDKN2B,
TP53INP2, LHB, NOG, BSX, RTL9, FOXL1, PTGS1, AKR1D1, LRRD1, IL10RB, GALNT5, ENOSF1, TP53AIP1, LHX9, CFAP52, ZNF648, LIF, NBPF9, SCN2B, CFAP206, PRR29, CFAP276, TRAT1, CYP2C19, PROP1,
ITGB1, ZNF726, GDA, ASCL5, TAS2R19, TOMM34, MAB21L2, PLEK2, NLRP5, DNAH12, NR3C2, ZBBX, AOC1, NTRK2, HSD3B7, SPACDR, FOXD1, PODN, SHCBP1L, CMPK2, SAMHD1, SCRT1, PRKCA, MYEOV, ADGRE3,
TRIM15, ETV3L, TTC16, THSD8, CPLANE1, MYOM2, PHF24, SYNE2, AMTN, PI16, GPATCH2, MRAP, CNGB1, PAX2, ATL3, IFRD1, UQCRC1, SLC5A6, WFDC13, JAKMIP1, PTPRH, GNG5B, LDLRAD4, ATP13A5, SPATA9,
ERVV-1, P2RX4, ZSCAN5B, AQP7, SIGLEC15, ZNF804A, MYL10, TRPV5, PATE2, NT5C2, OR9Q1, CPSF4L, ANKRD30B, PAXIP1, DDO, DBX2, CYP7A1, ARL13A, GTSF1, CIITA, RUFY4, GPR75, DCAF4L1, TSPAN8, PF4V1,
LRCH4, XK, AMER2, AGXT2, AURKAIP1, CATSPERH, GPBAR1, EMX1, GJA5, HAS1, NYAP2, SPI1, FOLR1, OR9H1, DTNA, MEF2C, OAS1, TPTE, GJA3, AP3B2, MEIG1, HES7, TDRD9, SLC4A1, TLR8,
LOC124900467, SLC32A1, NT5C1A, GOLGA8M, STK35, GJC3, MZB1, GATA6, NMUR1, CLEC18A, AGAP6, C1QTNF1, FGF17, OPA3, SPEN, APOA2, CREB3L3, HHIP, ASXL1, FOLR3, ZMYND10, SREBF2, CTSF, PAX8, MAS1,
TNIP3, SPANXC, GAST, CYP2A6, CCDC81, CD48, MMRN1, CCDC198, KLK11, ADAD1, NAT16, CLXN, SLC2A5, LRRC63, GPR132, USP53, C1QTNF9B, REEP5, GJB5, LRP1B, SLC6A3, CFP, TEKTL1, C13orf46, GCGR,
SH3TC2, GRXCR1, JAML, POLE3
